Organism: Homo sapiens
Source: Harmonizome dataset CMAP Signatures of Differentially Expressed Genes for Small Molecules
Set type: small molecule perturbation
Association: gene-small molecule associations by differential expression of gene following small molecule perturbation
Measurement: gene expression by microarray

Increased expression (100):
- ABAT (4-aminobutyrate aminotransferase)
- ABCB9 (ATP binding cassette subfamily B member 9)
- ABCG1 (ATP binding cassette subfamily G member 1)
- ABTB2 (ankyrin repeat and BTB domain containing 2)
- ADRB2 (adrenoceptor beta 2)
- AGTR1 (angiotensin II receptor type 1)
- ANGPTL4 (angiopoietin like 4)
- AQP3 (aquaporin 3 (Gill blood group))
- ARG2 (arginase 2)
- ARHGAP26 (Rho GTPase activating protein 26)
- ASAP3 (ArfGAP with SH3 domain, ankyrin repeat and PH domain 3)
- ASMTL (acetylserotonin O-methyltransferase like)
- AVPI1 (arginine vasopressin induced 1)
- BAIAP2 (BAR/IMD domain containing adaptor protein 2)
- BAMBI (BMP and activin membrane bound inhibitor)
- BIRC3 (baculoviral IAP repeat containing 3)
- BMAL1 (basic helix-loop-helix ARNT like 1)
- BMP6 (bone morphogenetic protein 6)
- CCN2 (cellular communication network factor 2)
- CD55 (CD55 molecule (Cromer blood group))
- CDC42EP3 (CDC42 effector protein 3)
- CDKN1A (cyclin dependent kinase inhibitor 1A)
- CLDN8 (claudin 8)
- CORO1A (coronin 1A)
- CPM (carboxypeptidase M)
- CREB3L1 (cAMP responsive element binding protein 3 like 1)
- CRISPLD2 (cysteine rich secretory protein LCCL domain containing 2)
- DDIT4 (DNA damage inducible transcript 4)
- DENND3 (DENN domain containing 3)
- DEPTOR (DEP domain containing MTOR interacting protein)
- DNAJB1 (DnaJ heat shock protein family (Hsp40) member B1)
- DNAJC6 (DnaJ heat shock protein family (Hsp40) member C6)
- DNMT3B (DNA methyltransferase 3 beta)
- DPYSL4 (dihydropyrimidinase like 4)
- DUSP1 (dual specificity phosphatase 1)
- DUSP10 (dual specificity phosphatase 10)
- EFNA3 (ephrin A3)
- ENOX1 (ecto-NOX disulfide-thiol exchanger 1)
- EPHA4 (EPH receptor A4)
- FABP4 (fatty acid binding protein 4)
- FAM13A (family with sequence similarity 13 member A)
- FARP2 (FERM, ARH/RhoGEF and pleckstrin domain protein 2)
- FOS (Fos proto-oncogene, AP-1 transcription factor subunit)
- GPRC5A (G protein-coupled receptor class C group 5 member A)
- GUCY1B1 (guanylate cyclase 1 soluble subunit beta 1)
- HMGCS1 (3-hydroxy-3-methylglutaryl-CoA synthase 1)
- HOXA1 (homeobox A1)
- ID4 (inhibitor of DNA binding 4)
- IL11 (interleukin 11)
- IL1RAP (interleukin 1 receptor accessory protein)
- INPP4A (inositol polyphosphate-4-phosphatase type I A)
- INSIG1 (insulin induced gene 1)
- KCNJ2 (potassium inwardly rectifying channel subfamily J member 2)
- KIF5C (kinesin family member 5C)
- LINC00312 (long independently transcribed non-coding RNA 312)
- LMCD1 (LIM and cysteine rich domains 1)
- MAP1A (microtubule associated protein 1A)
- MAP2K3 (mitogen-activated protein kinase kinase 3)
- MMP1 (matrix metallopeptidase 1)
- MMP10 (matrix metallopeptidase 10)
- NEAT1 (nuclear paraspeckle assembly transcript 1)
- NHERF1 (NHERF family PDZ scaffold protein 1)
- NID2 (nidogen 2)
- NR4A1 (nuclear receptor subfamily 4 group A member 1)
- OASL (2'-5'-oligoadenylate synthetase like)
- PCDH17 (protocadherin 17)
- PCDH9 (protocadherin 9)
- PDE4DIP (phosphodiesterase 4D interacting protein)
- PGPEP1 (pyroglutamyl-peptidase I)
- PI4K2A (phosphatidylinositol 4-kinase type 2 alpha)
- PIK3CD (phosphatidylinositol-4,5-bisphosphate 3-kinase catalytic subunit delta)
- PKP2 (plakophilin 2)
- PLK2 (polo like kinase 2)
- PLPPR4 (phospholipid phosphatase related 4)
- PTGS2 (prostaglandin-endoperoxide synthase 2)
- RAB11FIP1 (RAB11 family interacting protein 1)
- RGCC (regulator of cell cycle)
- RGL1 (ral guanine nucleotide dissociation stimulator like 1)
- RGS4 (regulator of G protein signaling 4)
- RHOB (ras homolog family member B)
- SERPINE1 (serpin family E member 1)
- SERPINI1 (serpin family I member 1)
- SLC30A1 (solute carrier family 30 member 1)
- SLC9A1 (solute carrier family 9 member A1)
- SORBS1 (sorbin and SH3 domain containing 1)
- ST3GAL5 (ST3 beta-galactoside alpha-2,3-sialyltransferase 5)
- STC1 (stanniocalcin 1)
- STK17B (serine/threonine kinase 17b)
- STK4 (serine/threonine kinase 4)
- STOM (stomatin)
- SUN1 (Sad1 and UNC84 domain containing 1)
- SYT1 (synaptotagmin 1)
- SYT11 (synaptotagmin 11)
- TAOK3 (TAO kinase 3)
- TESK2 (testis associated actin remodelling kinase 2)
- TJP3 (tight junction protein 3)
- TRAFD1 (TRAF-type zinc finger domain containing 1)
- TUBB2B (tubulin beta 2B class IIb)
- TUFT1 (tuftelin 1)
- ZFP36 (ZFP36 zinc finger CCCH-type)

Decreased expression (100):
- POGK (pogo transposable element derived with KRAB domain)
- E2F8 (E2F transcription factor 8)
- MMACHC (metabolism of cobalamin associated C)
- BCAR3 (BCAR3 adaptor protein, NSP family member)
- ITPKB (inositol-trisphosphate 3-kinase B)
- LIF (LIF interleukin 6 family cytokine)
- NUPR1 (nuclear protein 1, transcriptional regulator)
- PLPP3 (phospholipid phosphatase 3)
- KAT6B (lysine acetyltransferase 6B)
- ZNF532 (zinc finger protein 532)
- FOSL1 (FOS like 1, AP-1 transcription factor subunit)
- HAS2 (hyaluronan synthase 2)
- SRSF4 (serine and arginine rich splicing factor 4)
- RPRD2 (regulation of nuclear pre-mRNA domain containing 2)
- ARHGEF16 (Rho guanine nucleotide exchange factor 16)
- XBP1 (X-box binding protein 1)
- CBR3 (carbonyl reductase 3)
- BAG2 (BAG cochaperone 2)
- STAG1 (STAG1 cohesin complex component)
- KLHL27 (kelch like family member 27)
- FOXA1 (forkhead box A1)
- GABPA (GA binding protein transcription factor subunit alpha)
- VEGFC (vascular endothelial growth factor C)
- FOXJ2 (forkhead box J2)
- RBM23 (RNA binding motif protein 23)
- CCNJ (cyclin J)
- HOXA10 (homeobox A10)
- TRIM13 (tripartite motif containing 13)
- PAGR1 (PAXIP1 associated glutamate rich protein 1)
- KMT5B (lysine methyltransferase 5B)
- SCAF8 (SR-related CTD associated factor 8)
- ZNF787 (zinc finger protein 787)
- HDAC7 (histone deacetylase 7)
- HIRIP3 (HIRA interacting protein 3)
- FST (follistatin)
- METTL8 (methyltransferase 8, tRNA N3-cytidine)
- CAPN15 (calpain 15)
- YARS2 (tyrosyl-tRNA synthetase 2)
- HMGB3 (high mobility group box 3)
- SETMAR (SET and mariner transposase domain methyltransferase)
- NFKB1 (nuclear factor kappa B subunit 1)
- ZC3H4 (zinc finger CCCH-type containing 4)
- IL7R (interleukin 7 receptor)
- ZNF692 (zinc finger protein 692)
- MEPCE (methylphosphate capping enzyme)
- LMNB1 (lamin B1)
- CASD1 (CAS1 domain sialic acid O acetyltransferase 1)
- TRIB3 (tribbles pseudokinase 3)
- INHBB (inhibin subunit beta B)
- GTF2IRD1 (GTF2I repeat domain containing 1)
- GBX2 (gastrulation brain homeobox 2)
- LPAR1 (lysophosphatidic acid receptor 1)
- ADNP (activity dependent neuroprotector homeobox)
- FJX1 (four-jointed box kinase 1)
- TSSC4 (tumor suppressing subtransferable candidate 4)
- GABPB1 (GA binding protein transcription factor subunit beta 1)
- IL33 (interleukin 33)
- KEAP1 (kelch like ECH associated protein 1)
- SRSF8 (serine and arginine rich splicing factor 8)
- PRSS16 (serine protease 16)
- SERPINH1 (serpin family H member 1)
- ZNF165 (zinc finger protein 165)
- CTCF (CCCTC-binding factor)
- YJU2 (YJU2 splicing factor homolog)
- PTPN9 (protein tyrosine phosphatase non-receptor type 9)
- ZNF804A (zinc finger protein 804A)
- URGCP (upregulator of cell proliferation)
- HMGA2 (high mobility group AT-hook 2)
- OPA3 (outer mitochondrial membrane lipid metabolism regulator OPA3)
- LUC7L2 (LUC7 like 2, pre-mRNA splicing factor)
- SH3TC2 (SH3 domain and tetratricopeptide repeats 2)
- SIDT1 (SID1 transmembrane family member 1)
- TACO1 (translational activator of cytochrome c oxidase I)
- CUL1 (cullin 1)
- MACROH2A2 (macroH2A.2 histone)
- SPHK1 (sphingosine kinase 1)
- KBTBD4 (kelch repeat and BTB domain containing 4)
- STX1A (syntaxin 1A)
- SETD1B (SET domain containing 1B, histone lysine methyltransferase)
- PARP12 (poly(ADP-ribose) polymerase family member 12)
- ZBED1 (zinc finger BED-type containing 1)
- SFMBT1 (Scm like with four mbt domains 1)
- MEX3C (mex-3 RNA binding family member C)
- LRRC37A3 (leucine rich repeat containing 37 member A3)
- NNMT (nicotinamide N-methyltransferase)
- COIL (coilin)
- PSMD7 (proteasome 26S subunit, non-ATPase 7)
- TCEAL1 (transcription elongation factor A like 1)
- ZZZ3 (zinc finger ZZ-type containing 3)
- TGFB1I1 (transforming growth factor beta 1 induced transcript 1)
- CLPX (caseinolytic mitochondrial matrix peptidase chaperone subunit X)
- ARSJ (arylsulfatase family member J)
- NRIP1 (nuclear receptor interacting protein 1)
- LRIF1 (ligand dependent nuclear receptor interacting factor 1)
- SMAGP (small cell adhesion glycoprotein)
- CLCF1 (cardiotrophin like cytokine factor 1)
- DEPDC1 (DEP domain containing 1)
- PALMD (palmdelphin)
- ZSCAN31 (zinc finger and SCAN domain containing 31)
- RIN2 (Ras and Rab interactor 2)

Set: trichostatin A-7047
